Experiment: DLX5 KO MOUSE GSE22381 CREEDSID GENE 29 UP
Species: Mus musculus (genes given as human orthologs)
Database: ChEA3 benchmark signatures
Content: genes that go up after a single transcription factor is knocked out, knocked down or overexpressed (GEO study)

Genes (179):
AADAT, ABCB6, ACP5, ACTN3, ADAM11, ADAMTS15, ADAMTS8, ADD2, AFP, AHSP, ALAS2, ALDH1A3, AMER3, AMPH, ANKRD9, ANTXR1, AP3B2, APBA2, APC, ARHGDIG, ARRB1, ASNS, BASP1, BHLHE22, BMP6,
BNC1, BRIP1, CACNA1H, CACNG4, CALML4, CBLN1, CD79B, CD83, CEP290, CHST1, CKB, CLASRP, CLDN22, CLNK, CLRN1, CNMD, CNTLN, CPM, CRLF1, CRLF2, CRNDE, CRYM, CTSE, DAPK2, DEPDC7,
DLEU7, DLX5, DRD2, DUSP26, DUSP9, DYNC2H1, EMX2, ENC1, EPPIN, ESPN, EVA1A, EYA2, FAM107A, FAM169BP, FAM219B, FGL1, FOXN1, FREM1, GATA1, GDNF, GDPD3, GFI1B, GJB2, GSTT1, GYPA,
GYPC, HEMGN, HMGN5, HOOK1, HSD11B2, HSPA2, IFT74, IRX3, ITGAL, JAKMIP3, KCNE3, KCNT1, KEL, KLK5, KRT36, LACTB, LDHB, LHX1, LRIF1, LTF, LYPD3, MALSU1, MCAM, MEGF10, METTL15,
MKRN2OS, MLXIPL, MT2A, MYBPC2, MYH7, NCF4, NEFM, NEUROD1, NGRN, NR2F1, OC90, OFD1, OSBPL5, OTX1, PADI2, PCDH1, PCDH17, PDLIM4, PGF, PLEKHA4, PLTP, POU3F3, POU4F1, PPP1R14A, PPP1R27,
PTCRA, RCCD1, REC8, RIPPLY3, RLBP1, RNF182, S100A13, SCN5A, SEMA3G, SH2D5, SH3GL3, SHISA2, SINHCAF, SLC18B1, SLC26A4, SLC27A2, SLC29A4, SLC2A10, SLC30A10, SLC30A2, SLC4A1, SMARCD3, SORCS2, ST8SIA3, ST8SIA6,
STAC2, SYNPO, TACSTD2, TAF6L, TAFA5, TAL1, TIFA, TMEM139, TMEM151B, TMEM176A, TMEM176B, TMEM35A, TMEM74B, TMEM86A, TMEM87A, TMEM98, TNXB, TSLP, TSPOAP1, TTC39C, TUBB4A, VAT1L, VAV3, VEGFD, VWA1,
VWF, WAS, ZBTB41, ZFHX4
